CPC006 HEPG2 6H-BRD-K53903639-80.0
Homo sapiens, Enrichr library LINCS L1000 Chem Pert

Set type: genes differentially expressed after treatment with a drug or compound
Resource: https://clue.io/

Up-regulated or higher (119):
AOX1, NCR1, TGM2, MTCL1, GABRP, MPP3, HNRNPH2, TBC1D31, ADSL, OLFML2B, GUF1, IFI44L, TAPBPL, CD3E, ZNHIT3, FBXO24, AKR1A1, DKFZP434A062, TM4SF1, PRR14, NPR1, ACAA2, APAF1, DCAF6, DDX31,
HDGFL3, H2BC8, ACSBG1, ADAM17, CCDC15, CAD, LHX1, BCKDHB, BAX, AFF1, ID2, APOOL, CHRNA2, ITGB3, ZNF79, NPR2, NPEPL1, AURKA, NR2F6, ANGEL2, HESX1, RPA1, CALY, ABHD2, PPP1R14B,
ANAPC5, GAPDH, KIF22, MVB12B, CDC14B, ZNHIT2, BICD2, MTF2, HMBS, KRT5, ARMC1, RECK, NOSIP, PTPN21, RREB1, CYLD, MAPKAPK2, HTR5A, SOX11, NRXN3, AKIRIN2-AS1, KLHL26, IL12A, FZR1, HUS1,
NUP133, PID1, ZNF10, DECR2, KARS1, ADCK2, ANK2, ST3GAL6, DKC1, COPZ1, DTX2, PRPF18, NQO2, ATRX, IFT122, PNLIPRP2, ARID4A, OLFM1, WASHC3, LMX1B, SYTL2, DICER1, ZNHIT6, TOR1AIP1, AKAP13,
CCDC30, CYP2E1, REEP4, CORO1A, INTS9, PPP6R1, RELB, ALPK1, CMPK1, IFNW1, ZNF783, ATP6V0A1, TBXA2R, XYLB, LOC100507009, TAFAZZIN, GABBR1, CEP135, NUDT21

Down-regulated or lower (21):
GM2A, COPZ2, CDK5R1, HADHB, ASMT, BCL11A, CRB1, APEH, DYNLT1, ISL1, EHD2, DYNLL1, EPS15, FGFR2, BAHD1, ADGRB1, RFX5, ARHGAP35, ARHGAP25, MAP2K5, ATXN7L1
